Elagolix sodium_C32
Homo sapiens, Harmonizome dataset Tahoe Therapeutics Tahoe 100M Perturbation Atlas

Elagolix sodium perturbation in C32 cell line (Tahoe Therapeutics)

Set type: drug perturbation
Association: gene-drug perturbation associations by differential expression of gene following drug perturbation
Measurement: gene expression by RNA-seq

Increased expression (100):
FN1, IGFBP3, VIM, ACTG1, AKAP12, LOC112694756, CD109, NDRG1, HILPDA, TIMP3, PITPNC1, ENO1, EIF4H, ITPR1, HSP90AB1, KTN1, CD74, ACTN1, A2M, SRRM2, PLIN2, EEF2, TAGLN2, POTEF, FRMD4A,
ANXA2, STRIP2, MCL1, ERO1A, VEGFA, PHC2, FLNA, CLMN, BHLHE40, IGF2, RNF213, BNIP3, ENO2, HIVEP2, LDHA, ITGB8, EGR1, AHR, IGFBP5, LOC102724023, HIVEP3, LEF1, FBXO7, SLC2A3, APLP2,
ZMIZ1, ASPH, PRKAR1A, ITGA3, FOS, GDF15, ADM, HLA-C, S100A6, VDAC1, B2M, STOM, RACK1, CENPF, FOSL1, HSP90AA1, MSN, ZYX, CHPF, GNPDA1, BACE2, STAT3, RPL3, CEMIP, TMEM255B,
ARPC1B, PABPC1, PDIA3, TEAD1, RNF19A, CD59, ARRDC3, FBXO17, GLRX, WWTR1, PDLIM5, LGALS3BP, RBPJ, ST3GAL1, POFUT4, SDC2, TOP2A, SDC3, DCAF8, SET, IFI6, ETV3, PRRC2A, TMBIM6, ARLN

Decreased expression (100):
GAPDH, HSPA5, IMMP2L, VGF, FMN1, MAGI2, SERPINE2, MACROD2, HMCN1, CDK14, RBMS3, SRPK2, IFRD1, MKLN1, PDIA4, MDGA2, NAV3, KMT2C, HSP90B1, NUCKS1, AHNAK, NLGN1, NAMPT, EHBP1, SNTB1,
PTK2, TBC1D22A, TMTC2, MAML3, COG5, EXT1, FUS, PDE10A, UBE2H, PTCHD4, FBXL7, DST, INPP4B, CALU, TAS2R14, TANC1, LAMB1, IGF1R, SOX5, LSAMP, LRMDA, COPA, FRMD5, CDC73, NPAS2,
MDM2, GOLGA4, CUX1, TNFRSF19, KCNQ5, GSN, NHSL1, NRCAM, PACSIN2, ZFAND3, MMP16, SLC5A3, SCFD2, AP3B1, RFX7, RHEB, FHIT, SCD, PGK1, FOXJ3, PRELID2, COL19A1, PTPRM, ASAP1, BRAF,
PAN3, EGLN3, DPYD, SEC24D, AGAP1, MT2A, RBM33, SEM1, ZNF704, GBE1, FNDC3B, SEMA3A, PDE4D, GMDS, ACSL3, NBAS, RBM39, RBFOX2, LUC7L2, OXR1, ITFG1, PUM2, IL1RAPL1, EPS8, WDPCP
